BG-1017
Homo sapiens, Enrichr library LINCS L1000 Chem Pert Consensus Sigs

Set type: genes differentially expressed after treatment with a drug or compound
Resource: https://maayanlab.cloud/sigcom-lincs/#/Download

Up-regulated or higher (247):
ABCB1, ACAT2, ACKR3, ADAM10, ADAMTS1, ADAMTS5, ADGRG2, ADIRF, ADO, AHNAK2, AIDA, AKR1C1, AKR1C2, AKT1, ALDH3A1, ALDH3B2, AMIGO2, AOX1, AP2M1, AQP3, ASS1, ATP6V1C1, AZIN1, BABAM1, BAD,
BAG2, BDH2, BEX3, BST2, BZW1, C1R, C1S, C7, CARHSP1, CAST, CCDC69, CD59, CD81, CDC20, CEP55, CETN3, CFD, CFH, CFI, CHEK1, CLCA2, CLDN10, CLEC2D, COL14A1, CORO1A,
CP, CPD, CPS1, CREM, CTSC, CXCL1, CXCL12, CXCL13, CXCL5, CXCL6, CYB5R2, CYP26B1, DCLK1, DCPH1, DEFB1, DHCR24, DHRS2, DNMT3B, DPY19L4, DZIP1, EFHD1, EHD3, EIF5, EIF5A, EMC2,
ENPP2, EPHX3, ERBB2, EXOC5, EXT1, FADD, FADS1, FADS2, FAH, FAM3C, FARP1, FBLN5, FBN2, FBXO21, FDXR, FEN1, FGFR3, GATM, GCH1, GCLM, GNAI1, GOLPH3, GPNMB, GPR137B, GRAMD2B,
GSTM3, HACD3, HDGFL3, HELLS, HMG20B, HMGB3, HMGCS1, HMGN3, HMGN5, HOPX, HOXC10, HOXC6, HP, HPGD, HSD11B1, HSPA2, IDI1, IFI16, IFITM1, IFNGR1, IGFBP4, IL1R1, ISYNA1, KCNJ15, KLHDC2,
KRT13, KRT17, KRT18, KRT19, KRT7, KRT8, LAPTM4B, LEPROT, LHFPL6, LITAF, LPAR1, LRP10, LUM, LYPD3, MAF, MAGEA12, MAGEA3, MAGEA6, MAN1A1, MAP7, MBOAT7, MCM4, MCOLN1, MMP10, MT1X,
MXRA5, MYBL1, NASP, NDN, NFYB, NPAS2, NR1H4, NR2F6, NTS, NUP85, OSMR, PBX1, PCNA, PDGFD, PDK4, PERP, PIK3CA, PLAT, PLEKHJ1, PLS3, PLSCR4, PPP2R5C, PRDX1, PRKACB, PRKD3,
PTBP3, PTHLH, PUF60, PWP1, QPCT, RAB38, RADX, RAP2A, RARRES1, RARRES2, RECQL, RGS13, RNF167, ROBO1, RRAS2, RUVBL1, S100A11, S100A2, SCEL, SDCBP, SELENOP, SEMA5A, SERPINA5, SERPINB3, SERPINB4,
SERPING1, SGPP1, SKP2, SLC39A8, SMC1A, SNX7, SORD, SOWAHC, SPART, SPON1, SPRR2B, SPRR3, SRSF1, ST3GAL4, STAR, STON1, TANK, TBL1XR1, TFPI, TGFBR3, THBS2, TMEM100, TMEM176B, TMEM45A, TMEM50B,
TMT1A, TNFAIP2, TNFRSF11B, TNFRSF1A, TPBG, TRAM1, TRIM29, TSPAN4, TUBB, TUBB4B, TUSC3, UPK1B, UPK3B, VAT1, VCAM1, WASF1, WDR26, WDTC1, WNT5A, XPO7, ZEB2, ZNF43

Down-regulated or lower (240):
ABCC3, ACLY, ACSL1, ACTA1, ACTG2, ACTN2, ADCY1, ADGRF5, ADIPOQ, AGFG1, AHR, ALDH1A1, ALOX5AP, ANXA2, ANXA3, APOBEC2, AREG, ASNS, ASPN, ATF3, ATG3, ATP1A2, ATP2A1, ATP6V0E2, AZGP1,
BAG3, CA2, CA4, CAMP, CASQ2, CAVIN1, CCNB1IP1, CCNB2, CD14, CD177, CD200, CD320, CD69, CD93, CDC42, CDH5, CHRNA1, CIDEC, CITED1, CKM, CLDN4, CNPY3, COL9A2, COLGALT2, COQ8A,
CS, CSRP3, CST3, CTSG, CTSH, CTSZ, CXCL10, CXCL14, CYBB, CYBRD1, CYTL1, DDIT4, DENND5A, DEPP1, DES, DGKD, DHRS3, DKK1, DLC1, DNASE1L1, DNMBP, DPP4, EFNB2, ELOVL5, ENC1,
EPB41L4B, EPHA4, FCER1G, FCN1, FOS, FOSB, FOXA2, FSD1, GAD1, GALC, GEM, GFAP, GGT1, GIMAP6, GMFG, GNA11, GNAS, GPA33, GPD1L, GPR183, GRB14, GYG1, HERPUD1, HEY1, HLA-DMB,
HLA-DQB1, HOXB2, HOXB6, HOXB7, HPRT1, HSPA6, HSPG2, ICA1, ICAM2, ID3, IFI30, IFRD1, IFT57, INHBB, ITGA6, ITGA7, ITGAM, ITPR1, JAG1, JUN, KANK1, KAT6B, KLHL41, KLK11, KRT81,
LDB3, LEF1, LGALS2, LGALS3, LOX, LTF, LY86, LYZ, ME2, MECOM, MEIS2, MICAL2, MLPH, MNDA, MRPL9, MS4A6A, MTHFD2, MTUS1, MYB, MYBPC1, MYC, MYL1, MYL2, MYO1B, MYOZ1,
NAV2, NDUFAB1, NELL1, NFIC, NIPSNAP2, NMU, NRN1, NT5E, NXF1, NXN, OXA1L, PAN2, PDE4DIP, PDE8B, PDGFC, PDLIM3, PDPK1, PGC, PIK3CB, PLCB1, PLK2, PLN, PLXNA2, POLR1C, POSTN,
PROM1, PRSS8, PTPRE, PTX3, PYGM, RANBP2, RBFOX1, REPIN1, RGCC, RGS1, RGS10, RGS4, RNASE1, RNASE6, RPL10, RPS4Y1, RTN1, SCGB1D2, SCGB2A1, SCN3A, SCUBE2, SERPINA3, SH3TC1, SHB, SIGLEC15,
SIRT3, SLN, SMAD1, SMYD3, SORBS1, SOX9, SPATS2L, SPRY1, SSR4, STARD13, STC2, SVIL, TEAD4, TENT5A, TGFBI, THBD, THBS1, THBS4, TIE1, TMC5, TMEM131L, TMEM158, TNFSF4, TNNC1, TNNI1,
TPSAB1, TPSB2, TSC22D1, TTN, TYROBP, USP13, USP3, VEGFA, VIL1, WDR7, XBP1, ZBTB18, ZEB1, ZNF423, ZNF593
